Organism: Homo sapiens
Source: Enrichr library RNAseq Automatic GEO Signatures Human
Set type: genes differentially expressed between conditions of a GEO RNA-seq study

Up-regulated or higher (250):
RPL19, MAPRE1, CALM2, FGF23, DNAJB9, FSD1L, NFYC, MANF, CSK, DUSP2, GLRX, TM9SF2, VAV2, CCR7, SLC44A1, CMPK1, LHFPL6, ACTB, RPIA, H2AZ1, GNG5, FERMT3, BTBD9, AHCY, IQSEC1,
SPRED1, GPM6A, ACSL1, ALDH18A1, RABGGTB, ETFDH, SCP2, WRAP73, NELFA, SSR1, PRDX1, ATAD3C, RGS13, ELK1, ATP5PF, LAMTOR1, STRAP, IGFBP7, HNRNPF, FMNL3, CYSTM1, CALR, IRF8, KRT10, PRDX3,
PSMB8, LPAR4, PDCD5, CRYZ, EIF4G2, CCNC, DCUN1D5, MRPL32, CRTC2, SINHCAFP3, KCNJ3, SSBP3, ISOC1, ZFP36L2, SIK1, JKAMP, NBPF15, BTG2, APIP, FCGR2B, TSFM, PCNP, PCBP1, PIM1, RACK1,
ELOVL5, RNF138, RGS19, SELENOT, C1orf174, PHACTR1, PHYKPL, ZNF706, RPN1, CCL4L2, RPL3P4, PCNA, SF3B6, KAT2A, CH17-431G21.1, CD83, MAP2K1, MAFF, CERS2, TFEC, NSMAF, MRPL34, HLA-C, RAP2A, REPIN1,
C19orf44, UXT, PAQR7, NDUFB3, RUBCNL, GRIP2, DERL1, HES1, SEC61G, IDI1, ARCN1, FCRL2, CD53, HERC2P2, ERI2, HSPA8, C4orf46, FCRL1, UBALD2, URGCP-MRPS24, BUB1, ALOX5AP, OAT, EIF4A3, EPSTI1,
CKS1B, UQCC4, LIPA, CCDC71L, NDUFB1, EEF1A1, RACGAP1, VCP, SLC23A2, RPL30, ST6GAL1, ATP5MK, RPL27, BCL2A1, DCAF1, TMEM131, DPPA4, PDIA4, XPOT, NUP205, HLA-DQA1, KCNJ2, RCC1, TMEM256, ACKR3,
RPL39, NDUFAB1, SLC25A5, SRSF1, NECAP2, E2F4, ITM2B, ARF4, HDHD5, GPR183, GRN, SLCO3A1, MRPL39, MYH9, MRPL13, TIGAR, ETNK1, DPM1, GBP1P1, IGFBP5, LNX2, NOP10, MRPL15, FCRL3, PIM3,
RBM15, ZNF302, GMFB, POLR1H, TMEM64, UBE2C, SLC39A1, PSMA3, CADM1, NCOA5, SRR, CELF2, MELK, CFAP20, MAT1A, CXCR4, C1QBP, SYVN1, ANXA7, RNF5, RASSF4, LYSMD2, CR2, TXN, CYRIA,
TMC8, SDHB, MYC, MGAT2, FBXO46, CHST2, HLA-B, BSDC1, INTS14, SCAMP1, NDUFC1, SGPP1, RPS12, SEC61B, ID2, ENOPH1, PAQR3, SEH1L, NEUROD1, CCNE2, AC073333.1, FCGR2C, HEPACAM, GPR18, RPS6KA6,
CHST11, TYMS, PSMA1, CD40, TWF1, NUP37, DNAH8, DHX32, PFN1, RB1, RP11-423H2.1, OAZ1, ATP5PO, PLAC8, CXCL10, TFB2M, CDC26, SLAMF1, RP11-38O23.4, RPS13, MRPL36, RRAS2, CTNNB1, PPP4C, RGS1

Down-regulated or lower (250):
ABC7-42404400C24.1 AC005281.1 AC009060.1 AC009950.1 AC096949.1 AFG2A AGAP12P AGO4 AICDA AKAP13 AKT3 ALCAM AMN1 ANK3 ANKRD36BP2 ANXA11 AP3B2 ARHGAP19-SLIT1 ARHGEF40 ARL11 ARL14EP ARL2 ARL4A ARL5C ARMC1
ATG10 ATG9A AUP1 AZI2 B3GNT4 BAG4 BIVM BLMH BMP7 C19orf12 CASP10 CCDC107 CCDC127 CCDC14 CCM2 CD38 CD99P1 CDC14B CDK14 CEP126 CEP57 CES2 CH17-258A22.4 CHCHD3P3 CHD1L
CHD3 CHD6 CLSTN1 CNOT3 CRK CROT CSNK1E CSRP1 DAND5 DBP DCAF7 DFFA DHCR24 DHX38 DIAPH3 DNAH7 DYNLL2 ECI1 EIF1AXP1 EML5 EPRS1 EXOC7 FAM32A FKRP GGT5
GNA11 GNG12 GNL3L GPT2 GRHL2 GRK6 GTF2H2B H1-2 H2AC13 H2AC8 H4C14 HABP4 HAUS8 HEMK1 HERC3 HLA-DQA2 HLTF HMGB1P3 HMGB1P5 HMGCL HMGN1P38 HOGA1 HPS1 ICAM2 IFI16
IL7R ING4 ISG20L2 ITPKB KANSL3 KATNAL2 KIAA1958 KIF1B KLHDC10 KLHL42 LACC1 LAMC2 LDAF1 LIPG LLNLF-187D8.1 LNPK LRRC7 LTBP1 LYPD5 MAP3K2 MARK4 MAVS MED22 MESD METTL6
MKNK2 MMAB MMP24 MPST MT2A MTIF3 MVK NAP1L4 NAXE NCAPD3 NCOR2 NELFE NIPAL2 NKIRAS2 NLRC3 NLRP4 NSUN4 NT5C3A NUDCD3 NUGGC NUP58 OPRM1 P2RX5-TAX1BP3 PAK2 PALD1
PDE6B PDE8A PDPR PEG10 PET117 PGPEP1 PHLPP1 PMEPA1 PNRC2P1 POLA1 PPARA PPCS PPP2R1B PPP2R2A PPP6R1 PRKAR2B PRR11 PRR29 PSMC3 PTPRA R3HDM2 RALGPS2 RANBP6 RBFOX3 REXO4
RP11-102M11.1 RP11-1212A22.4 RP11-12A2.1 RP11-347C12.1 RP11-435I10.4 RP11-641D5.1 RP11-864N7.2 RP11-872D17.8 RP3-403A15.5 RP4-728D4.3 RP4-777O23.3 RP5-1187M17.10 RPL12P16 RPL12P4 RPS7P11 RRP7A RSRC1 RUBCN S100A16 SAMD12 SDCCAG8 SERHL2 SESN2 SETD3 SH3RF1
SKI SLC27A1 SLC6A8 SMARCD3 SMG1P3 SMS SOX5 SPAG9 SPDYE11 SPDYE9 SRCAP STAC2 STAG3L2 STAT3 STAU2 STX17 SYNJ1 SYTL2 TBL3 TCEA1P2 TFDP2 TMEM223 TMEM38B TOLLIP TOP1MT
TP53BP1 TPM4 TRIM9 TUBA1C UBAC1 UST UVSSA VHL VSIG10 VSTM4 VTI1B WAS WDR31 WWP1 XPC YEATS4 ZBTB7C ZC3H15 ZDHHC3 ZFP90 ZNF275 ZNF318 ZNF419 ZNF776 ZNF799

Set: Code Docking Latent Episomes GSE129703 1
Study: GSE129703
